Organism: Mus musculus
Source: Enrichr library RNAseq Automatic GEO Signatures Mouse
Set type: genes differentially expressed between conditions of a GEO RNA-seq study

Up-regulated or higher (250):
Wls, Hgf, Snai2, Tbc1d23, Tspan9, Extl1, Lyz2, Srgn, Pcdhb20, Emilin2, Tmem119, Itga7, Otulinl, Ddit4, Castor2, Reck, Vtn, Pcdhb19, Gpr153, Fdft1, Prcp, Sack1b, Sh3gl3, Eml6, Emilin1,
Csmd3, Lipg, Csrp1, Sesn1, Cd93, Gm6430, Gm7336, Gm29094, Dglucy, Selenop, Hic1, Marcks, Mr1, Gper1, Gm6166, Anpep, Olfml3, 2610008E11Rik, Id2, Arid5b, Fhip1a, Cnih2, Cdh11, Clu, Sdc2,
Itgb8, Fkbp7, Nrep, Nxpe4, H1f2, Pdgfd, Ighm, Gm10230, Mxd4, Scara3, Fgf11, Pcdhga6, Abcg2, Gm5421, Ankrd35, Nedd9, Ehbp1, Rcn3, Mmp19, Plscr4, Fam161a, Cd33, Pcdhb16, Mfap4, Pcdhb18,
Enox1, Zfp354c, Basp1, Kalrn, Gas1, Lpcat2, Pdk2, Bmp1, Gm12183, Col6a2, Pde9a, Sp4, Ttyh3, Aspn, Jarid2, Septin4, Pik3r3, Arhgef6, Nck2, Acadsb, Zfp108, Armcx2, Mmp16, Tmem8b, Smad3,
Syt13, Mxra8, Fkbp14, Ccl6, Lpin1, Galnt4, Pld3, Fap, Tpp1, Col6a1, Tgfb3, Gm12966, Adamts12, Gng2, Cyp4v3, Pdgfrb, Trp53i11, Gm20900, Sertad4, Mmp2, Pcdhb17, Glcci1, Ppp1r3c, Wdfy4, Cd36,
Il17rd, Cysltr1, Igf2, Hmgcs1, Evi2a, Sparcl1, Nanp, Amy1, Cilp, Abca9, Ctso, Zfp810, Spry1, Pdcd4, Filip1l, Vamp7, Ptpdc1, Lgmn, Fcrl2, Dapp1, Ecm2, Sgcb, Pcdhb21, Pros1, Arhgap18,
Cd38, Pde1a, Gm44911, Col5a2, Plekha2, Plxdc1, Kdm5b, Itm2b, Duxbl1, Pcdh10, Cxcl5, P2ry12, Inava, Arrdc3, Spata13, Pfkfb3, Cpt1c, Col1a1, Gm14406, Popdc1, Snx24, Echdc1, Ednra, Sema7a, Loxl3,
Podnl1, Dpt, Bgn, Cotl1, Lrig1, C5ar1, C1qtnf3, Olfml2b, Ldhb, Bet1, Bcl2a1a, Tmem106a, Sod3, Trav15d-1-dv6d-1, Dio2, Fam114a1, Camk1g, Ngly1, Lilrb4a, Pcdh7, Matn2, Lsp1, Col18a1, Pdgfra, Ccl12,
Ctxn1, Sulf2, Bmf, Mrc1, AI464131, Islr, Fcgr3, Igf2r, Svil, Gm13140, Fgr, Trp53inp2, Setbp1, Pccb, Sesn3, Copz2, Hspa12a, Nid2, Ltbp3, Vkorc1, Sspn, Slc37a2, Egfr, Idh1, Kcnt2,
Gpr183, Jup, Stard4, Maged2, 2510009E07Rik, Haus7, Sec16b, Postn, Ift70b, Trem2, Pla2g7, Apol7e, Slc9a9, F13a1, Ccr2, Palld, Dcaf6, Smarca2, Prdm1, C1qtnf6, Triqk, Calcoco1, Maf, Rassf5, Dock4

Down-regulated or lower (250):
Acot7, Nop16, Krt42, Fhdc1, Ung, Alpk2, Gm15501, C9, Gm4541, Ywhaq-ps3, RP23-457I3.2, Gm10147, Wdhd1, Adra1b, Lmna, Zfp981, Pdss1, Fyb2, Gm8818, Gm7984, Rrp12, Pabpc1l, Gpr160, Trib1, Prkcg,
Mif-ps, Orc1, Tuba4a, Egr2, Chka, Hmga2, Nfkbia, Clcf1, Mctp2, 5830454E08Rik, Trim30c, Otud1, Serpine1, Eef1e1, Macir, Cyp2b27-ps, Zmym1, Bmp2, Mc1r, Zfp568, Gm11836, Nhp2, Kntc1, Mss51, Pnma1,
Exosc2, Cfap69, Cdt1, Hspa1b, Steap1, Gm14681, Gm12346, Snx32, Rab27b, Fndc8, Gm12844, Muc6, Klra6, Efnb3, Dnajb1, Tead4, Rpl3-ps1, Zfp978, Card19, Mcm5, Tfap4, Ezr, Chek1, Sik1, Zfp367,
Nppb, Rmi2, Zmynd19, Ube2s, D030056L22Rik, GM20678, Pld5, Krt16, Ifrd2, Pde2a, Klf4, Gm10273, Rpl14-ps1, Egr4, Klra4, Chaf1a, Gm5449, Ier5, Hspb8, Exo1, Wnt7b, Tomm40, Sgk1, Ccn1, Ccnd1,
Il15ra, Rad9a, Rita1, Cdc6, Gm12693, Pola2, Tex30, Kcnj14, Tpst2, Gm8203, Tob1, Gm12185, Serpina3n, Gm15446, Gm5798, Pla2g5, Per1, Wdr12, Grin3a, Prrg4, Gm14632, Adam22, Lrtm3, Zfp7, Sf3a2,
Tmem72, Coq10b, Lgr5, Mars2, Amd2, Smarca5-ps, Gm15823, Pold1, Nr4a1, Gm8355, Adrm1b, Art3, Zxda, Wee1, Rrp9, Prl2c2, Gm18733, Ptgs2, Ces1a, Dusp1, Csrnp1, Ido1, Slc5a5, Unc13d, Gdnf,
Nup210l, Gm44521, Cltb, Ccnt1, S100a10, Npr3, Eif4ebp3, Zfp598, Mafk, Fxyd4, Slc25a37, Lag3, Amigo2, Tshz2, Pakap, E2f7, Tnfrsf12a, Dctpp1, Gm12435, Polg2, Cplane2, Kti12, Uhrf1, Plk3, Guca1b,
Gm11263, Pim3, Gm7329, Zfp982, Gm8226, Psat1, Gm5837, Map6, Rpl7a-ps11, Gjb4, Pramel4, Tmem158, Nav2, Gm6967, Gm5526, Noc4l, Sp8, Gm14444, Spata31g1, Tubb3, Zfp968-ps, Rangap1, 1700024B05Rik, Il1rl1, Mcm10,
Tbr1, Mcm7, Dusp8, Gm6750, Esd, Btg2, Prl2c3, Slc29a2, Epha2, Tbrg4, Zfas1, Gm45105, Rps12-ps9, Siglecg, Plaur, RP24-560O24.2, Epop, Gm6361, Shmt1, Recql4, Tex19.1, Plec, Gpr62, Pabpc4, Gm8752,
Lrp8, Cep152, Retn, Hspa1l, Dna2, Alms1-ps2, Ccdc86, Trim69, Cgas, Mybl2, Gm8750, Cdc25a, Hoxc6, Hmga1, Nle1, Egr1, Erdr1x, Spef1, AC182748.3, Capn6, Gm9794, Serpinb9b, 1700007E05Rik, Tnk1, Aen

Gene set: Immuno-Pet Contributor Outcome Pd-1 GSE136121 1
Study: GSE136121
